Organism: Homo sapiens
Source: Enrichr library LINCS L1000 Chem Pert
Set type: genes differentially expressed after treatment with a drug or compound
Resource: https://clue.io/

Up-regulated or higher (68):
- CLCN7 (Cl-/H+ antiporter 7)
- KRT16 (keratin 16)
- NR2E3 (nuclear receptor subfamily 2 group E member 3)
- COCH (cochlin)
- DPYSL4 (dihydropyrimidinase like 4)
- TALDO1 (transaldolase 1)
- SLC27A3 (solute carrier family 27 member 3)
- CD7 (CD7 molecule)
- NRG1 (neuregulin 1)
- LOX (lysyl oxidase)
- FAM131B (family with sequence similarity 131 member B)
- CYP2W1 (cytochrome P450 family 2 subfamily W member 1)
- ERG28 (ergosterol biosynthesis 28 homolog)
- CASP1 (caspase 1)
- EBNA1BP2 (EBNA1 binding protein 2)
- ABI2 (abl interactor 2)
- KCNQ1 (potassium voltage-gated channel subfamily Q member 1)
- ATP6V0E1 (ATPase H+ transporting V0 subunit e1)
- ZNF83 (zinc finger protein 83)
- NUP62 (nucleoporin 62)
- ABR (ABR activator of RhoGEF and GTPase)
- PKIG (cAMP-dependent protein kinase inhibitor gamma)
- LOXL1 (lysyl oxidase like 1)
- ANXA2P1 (annexin A2 pseudogene 1)
- AGPAT1 (1-acylglycerol-3-phosphate O-acyltransferase 1)
- NPR2 (natriuretic peptide receptor 2)
- XYLB (xylulokinase)
- ANKRD12 (ankyrin repeat domain 12)
- ADAMTS8 (ADAM metallopeptidase with thrombospondin type 1 motif 8)
- CD81 (CD81 molecule)
- AGK (acylglycerol kinase)
- AAGAB (alpha and gamma adaptin binding protein)
- ASB4 (ankyrin repeat and SOCS box containing 4)
- GTF2E2 (general transcription factor IIE subunit 2)
- AGXT (alanine--glyoxylate aminotransferase)
- PVR (PVR cell adhesion molecule)
- IL16 (interleukin 16)
- NOSIP (nitric oxide synthase interacting protein)
- VCAM1 (vascular cell adhesion molecule 1)
- ANXA2P2 (annexin A2 pseudogene 2)
- KAT7 (lysine acetyltransferase 7)
- HUNK (hormonally up-regulated Neu-associated kinase)
- NPAS2 (neuronal PAS domain protein 2)
- WASHC3 (WASH complex subunit 3)
- MBNL1 (muscleblind like splicing regulator 1)
- ZNF821 (zinc finger protein 821)
- EHD2 (EH domain containing 2)
- KHDRBS3 (KH RNA binding domain containing, signal transduction associated 3)
- ATP6V0A1 (ATPase H+ transporting V0 subunit a1)
- BCKDHB (branched chain keto acid dehydrogenase E1 subunit beta)
- CYP2R1 (cytochrome P450 family 2 subfamily R member 1)
- IGF1R (insulin like growth factor 1 receptor)
- CLN3 (CLN3 lysosomal/endosomal transmembrane protein, battenin)
- PTK2B (protein tyrosine kinase 2 beta)
- AKAP13 (A-kinase anchoring protein 13)
- EP300 (EP300 lysine acetyltransferase)
- PSMD9 (proteasome 26S subunit, non-ATPase 9)
- PRY (PTPN13 like Y-linked)
- CD44 (CD44 molecule (IN blood group))
- CMAS (cytidine monophosphate N-acetylneuraminic acid synthetase)
- CASKIN2 (CASK interacting protein 2)
- SRC (SRC proto-oncogene, non-receptor tyrosine kinase)
- CENPN (centromere protein N)
- DKC1 (dyskerin pseudouridine synthase 1)
- AFF1 (ALF transcription elongation factor 1)
- ARID4B (AT-rich interaction domain 4B)
- PRKCI (protein kinase C iota)
- HAVCR1 (hepatitis A virus cellular receptor 1)

Down-regulated or lower (90):
- GATA3 (GATA binding protein 3)
- SPAG7 (sperm associated antigen 7)
- ATG3 (autophagy related 3)
- DPYSL3 (dihydropyrimidinase like 3)
- ADA2 (adenosine deaminase 2)
- DKK3 (dickkopf Wnt signaling pathway inhibitor 3)
- ATF4 (activating transcription factor 4)
- DHRS9 (dehydrogenase/reductase 9)
- DR1 (down-regulator of transcription 1)
- ATP2B1 (ATPase plasma membrane Ca2+ transporting 1)
- FEV (FEV transcription factor, ETS family member)
- DHRS7 (dehydrogenase/reductase 7)
- CEP135 (centrosomal protein 135)
- RETREG2 (reticulophagy regulator family member 2)
- ZNHIT2 (zinc finger HIT-type containing 2)
- MYRF (myelin regulatory factor)
- CDKN1C (cyclin dependent kinase inhibitor 1C)
- KCTD5 (potassium channel tetramerization domain containing 5)
- RNH1 (ribonuclease/angiogenin inhibitor 1)
- RFX5 (regulatory factor X5)
- FGF20 (fibroblast growth factor 20)
- PPIL2 (peptidylprolyl isomerase like 2)
- EPAS1 (endothelial PAS domain protein 1)
- ATXN3 (ataxin 3)
- ARHGAP35 (Rho GTPase activating protein 35)
- CHI3L1 (chitinase 3 like 1)
- YJU2 (YJU2 splicing factor homolog)
- CTBP2 (C-terminal binding protein 2)
- ATP2B2 (ATPase plasma membrane Ca2+ transporting 2)
- EHMT1 (euchromatic histone lysine methyltransferase 1)
- SH3BP5 (SH3 domain binding protein 5)
- BMP15 (bone morphogenetic protein 15)
- GAP43 (growth associated protein 43)
- CA4 (carbonic anhydrase 4)
- ANXA11 (annexin A11)
- DDIT4 (DNA damage inducible transcript 4)
- JPT2 (Jupiter microtubule associated homolog 2)
- TCERG1 (transcription elongation regulator 1)
- TNPO2 (transportin 2)
- CHD8 (chromodomain helicase DNA binding protein 8)
- CDK5R1 (cyclin dependent kinase 5 regulatory subunit 1)
- NALF1 (NALCN channel auxiliary factor 1)
- MBOAT7 (membrane bound acylglycerophosphatidylinositol O-acyltransferase MBOAT7)
- PLS1 (plastin 1)
- FAM153A (family with sequence similarity 153 member A)
- CACNB1 (calcium voltage-gated channel auxiliary subunit beta 1)
- EIF4E2 (eukaryotic translation initiation factor 4E family member 2)
- CCL5 (C-C motif chemokine ligand 5)
- BBIP1 (BBSome interacting protein 1)
- ARHGAP25 (Rho GTPase activating protein 25)
- DDR2 (discoidin domain receptor tyrosine kinase 2)
- CCR9 (C-C motif chemokine receptor 9)
- TMEM161A (transmembrane protein 161A)
- EIF1AX (eukaryotic translation initiation factor 1A X-linked)
- DOCK5 (dedicator of cytokinesis 5)
- EDA2R (ectodysplasin A2 receptor)
- FGF5 (fibroblast growth factor 5)
- SMNDC1 (survival motor neuron domain containing 1)
- FOXF1 (forkhead box F1)
- APPBP2 (amyloid beta precursor protein binding protein 2)
- AP1M2 (adaptor related protein complex 1 subunit mu 2)
- CDC40 (cell division cycle 40)
- PLEKHH3 (pleckstrin homology, MyTH4 and FERM domain containing H3)
- BAHCC1 (BAH domain and coiled-coil containing 1)
- CARMIL1 (capping protein regulator and myosin 1 linker 1)
- GABRR2 (gamma-aminobutyric acid type A receptor subunit rho2)
- HDAC6 (histone deacetylase 6)
- HSPA13 (heat shock protein family A (Hsp70) member 13)
- EFCAB11 (EF-hand calcium binding domain 11)
- PPOX (protoporphyrinogen oxidase)
- CEP83 (centrosomal protein 83)
- ZNHIT6 (zinc finger HIT-type containing 6)
- DMD (dystrophin)
- CCZ1 (CCZ1 vacuolar protein trafficking and biogenesis associated)
- YKT6 (YKT6 vesicular SNARE protein)
- NMT1 (N-myristoyltransferase 1)
- ATP2C1 (ATPase secretory pathway Ca2+ transporting 1)
- ZNF79 (zinc finger protein 79)
- SLC5A6 (solute carrier family 5 member 6)
- FERMT2 (FERM domain containing kindlin 2)
- MAP3K12 (mitogen-activated protein kinase kinase kinase 12)
- FAM149B1 (family with sequence similarity 149 member B1)
- HNRNPH2 (heterogeneous nuclear ribonucleoprotein H2)
- HCN2 (hyperpolarization activated cyclic nucleotide gated potassium and sodium channel 2)
- ASIC2 (acid sensing ion channel subunit 2)
- ZNHIT3 (zinc finger HIT-type containing 3)
- DEPDC5 (DEP domain containing 5, GATOR1 subcomplex subunit)
- ZNF783 (zinc finger protein 783)
- CYP3A43 (cytochrome P450 family 3 subfamily A member 43)
- FMO2 (flavin containing dimethylaniline monoxygenase 2)

Set: CPC014 HEPG2 6H-s1475-10.0
